Organism: Homo sapiens
Source: Enrichr library L1000 Kinase and GPCR Perturbations
Set type: genes differentially expressed after knockdown, knockout, mutation or overexpression of the named gene
Resource: https://clue.io/

Up-regulated or higher (300):
SCN10A, SLC4A1, RELB, STRN, C11orf16, KCNC3, CACNA2D1, SMARCC1, EEF2KMT, ACOT7, TRIM66, TNS1, LINC01558, EIF3J, OGFOD1, H4C11, GRM5, TFPT, BIRC2, KLHL26, RXRB, PSMB7, CDK14, GPER1, SLC29A2,
FPR2, CLBA1, ASTE1, KCNIP2, DHODH, AVPR1A, KIAA1549L, RPS8, PKNOX1, FRMD1, AGRP, SLCO1B1, CC2D1A, TBX2, FRS3, DOC2B, CACNG4, TMPRSS15, CCDC87, S1PR1, RPL18, XKR8, PRRG2, CENPT, FYCO1,
LEPR, ZSCAN9, INSIG1, RNF40, EIF3M, CDKAL1, RNF39, ANP32B, NELFE, MTFR1, TNFSF10, TUB, DOCK9, BAK1, TOM1L2, HOXA7, POLR1C, PCBD1, FMR1, ATP5MJ, VPS4B, SEPTIN4, WDR59, KRTAP5-9, INPP5K,
PSME3IP1, TOX4, ADGRL1, HUWE1, NRXN1, MMACHC, SARDH, SLC6A11, RRP1, MAP1A, MTHFD2, SEMA7A, PPP1R10, RMI1, EHMT2, ITGAX, RPS23, HFE, NECAP2, FAM153A, GNAO1, NEMF, HNF1B, IGHMBP2, KIR2DL2,
GGTLC2, POLR2C, CD2, RHPN1-AS1, ELMO2, MAP4K1, TNS4, PCDH17, GBX1, PANK4, ERI2, PEX5, SHMT1, INPP1, PHGDH, SUB1, CCNC, COLEC12, PDE1B, CD5, CPVL, CHRD, PKP4, ATG5, PRPSAP1,
IKZF1, MSH2, GOT1, DCP1A, ZSCAN32, MRPL35, SLC35E2A, GGA1, PIK3R3, PNMA2, RFPL3, CDH6, TRMU, KATNIP, NUP42, LOC157562, MT2A, SMARCD1, MAPK4, C22orf46P, SPN, BTN2A1, ADAMTSL4, TECR, MPHOSPH6,
CBL, HOXA3, H4C2, MAPKAPK2, SETD2, SSX7, SPANXC, KCNAB3, GSTZ1, BDNF, SCT, CBLN1, DNASE1, STRN3, KIF3B, SCN3A, OMG, LSM2, RPAP1, BANF1, CEACAM4, SLA, RAB3GAP2, PAK3, MDH1,
PRPF4, KRT83, GORASP2, PLEKHO2, BRAF, ILRUN, WDTC1, FYB1, CD4, PROZ, LARP7, LOC100506571, CRHR1, ZIM2, CLCN7, IQGAP1, IST1, IBTK, SH2D1A, MT1X, TACR1, TRAV8-3, EBF2, LZTS3, HOXB9,
OR3A3, MOK, GRB10, MAMLD1, MED12, CDKL3, BRD7, DSCC1, MTF2, EIPR1, AANAT, MTSS2, RUNDC3A, GPR173, GFER, GLP1R, IRF2BP1, KCNIP1, LOC100505870, FANCA, CDH3, ULBP1, BBOX1, SLC25A28, CINP,
ARHGAP24, SZRD1, CSF2RA, LOC339290, FBXO42, DTNB, SUMO1, H4C4, CFI, HMGA1, NUDC, LRRC61, ZNF263, RASGRF1, RABGGTB, NRL, DGCR11, OR1G1, TNFRSF9, ADH7, TRPV5, NFATC3, LEP, SDC2, MT1E,
IMMT, PTCD3, GOLGA1, QSER1, RPL22, SSRP1, ZNF335, RNF185, STAM2, AKT2, CLDN9, BCR, SHC3, BCL2L2, SQOR, UBE2D4, HYAL3, CD40LG, TEX13B, BMAL2, THAP11, NEUROD6, NIPAL2, HRG, SMIM8,
AMBN, SLC6A5, PBX2, UBFD1, TNPO3, LIPE, MAS1, LRRC36, ASIC2, APOOL, MT1H, ABO, PSMD1, MT1G, GEMIN2, HNRNPH3, HSF2BP, PCID2, MINK1, PACSIN3, SMAD5-AS1, GSK3A, THRB, PHYHIP, SLC35H1

Down-regulated or lower (300):
ABCC10, ACOXL, ADAM17, ADRA1A, AGBL3, AMN, AMOT, AP4E1, ATF4, B3GALT5, BAZ2A, BTF3P11, CABP2, CABP5, CACNB3, CALCB, CANT1, CCNB1, CCR10, CD226, CD28, CD300A, CDC20, CDKL5, CDY1,
CEP135, CEP76, CEP97, CHERP, CHRNA9, CLN5, CNOT9, CNTLN, COA1, CPLX2, CR1, CRTAM, CRYBA2, CRYGC, CT62, CTLA4, CYP4A22, DCUN1D4, DDX47, DERL1, DGKE, DHPS, DIRAS2, DLC1, DNM1,
DPH2, DPY19L1P1, DPY19L2P2, DTL, EDDM3A, EEA1, EEF1E1, EFCC1, EFNA2, EIF3F, EIF4G2, EIF5A2, ELK4, ELOA2, ENOPH1, ENTPD1, ERAP1, ETV3, EXO1, EXOSC1, EXPH5, F2RL3, FAF2, FAM110D, FASTKD2,
FBXO4, FBXO5, FLJ21369, GARNL3, GAS2L1, GLRA1, GMEB1, GNGT1, GNPDA1, GNRHR, GOLGB1, GP1BB, GP5, GPR25, GPR37, GPR85, GPX3, GRIA4, GRIN2D, GRM1, GSTA3, GTF2H1, H2AC16, H3-4, H4C8,
HCRTR1, HEXB, HGC6.3, HIC1, HLA-DRB4, HNF1A, HR44, HTR3B, IFNA8, IFNAR2, IFNGR1, IGFALS, IGHV5-78, IGLV6-57, IHH, INSL3, ISCU, ITGB3, IVNS1ABP, JMJD6, JPH2, KBTBD4, KCNA4, KCNV2, KDM5A,
KIAA0319L, KIF2A, KRT37, KRTAP4-7, LAMB4, LCOR, LGALS13, LGALS8, LIMK2, LINC00328, LOC145678, LOC399904, LOC400084, LRIT1, LTA, MAGEB3, MAGEB4, MAP4, MCC, MDH2, MEPE, MFAP3L, MINAR1, MKRN7P, MLL4,
MLX, MRPS18C, MST1R, MTHFR, MYEF2, MYO3A, NCSTN, NDUFB2, NEIL1, NIN, NOL10, NOP14-AS1, NT5C, NUDCD3, OCLM, ONECUT1, OPLAH, OPRM1, OR7E19P, PAH, PAPOLB, PAQR5, PCDHA3, PCDHB17P, PCDHGB6,
PCIF1, PDC, PEF1, PIAS3, PIGC, PIK3CG, PKD2L2, PLEKHG6, PLXNB2, PML, PNLIP, POLH, POLR2J, POMZP3, PPIAL4A, PPP1R2C, PPP3R1, PRKD1, PSMB4, PTPN12, QTRT2, RAB15, RAMP3, RARB, RBMXL2,
RECQL5, RLF, RNH1, RNLS, ROR1, RORB, RP2, RPL13P5, RPL19, RPL23A, RPL27, RPL37, RPL9, RPLP1, RPS10, RPS13, RPS6KA1, RREB1, S100A10, S100G, SAA3P, SAP30BP, SCLY, SCN11A, SCUBE3,
SEC31A, SEPTIN8, SEPTIN9, SERTAD2, SGSM3, SIAH1, SIRT3, SKIC3, SLC20A2, SLC22A14, SLC25A17, SLC25A32, SLC30A5, SLC35B1, SLC35D1, SLC35F6, SLC45A2, SLC67A1, SLC9A3, SMG7-AS1, SNHG20, SNTA1, SNU13, SOHLH2, SOX30,
SP2, SPACA1, SPIDR, SPRING1, SPTA1, SRPRA, SSR2, STX3, SUCO, TBX4, TCL6, TCP10L3, TENM4, TEX261, TFIP11, TGM1, TINF2, TMPRSS2, TNFRSF4, TNIP2, TP53AIP1, TPT1, TRAPPC3, TRIM26, TRIM68,
TRPC5, TSC22D3, TSPAN2, TSSC4, TTC22, TUBGCP5, TUG1, UBE2A, UBXN1, UNC93A, UNKL, USP27X, VENTXP1, VPS45, ZFP64, ZFPL1, ZFY, ZNF14, ZNF174, ZNF205-AS1, ZNF257, ZNF35, ZNF407, ZNF440, ZNF814

Gene list: GPR158 knockdown 96h HT29
